Gene set: CRCGN015_HEPG2_48H:E18
Species: Homo sapiens
Database: Harmonizome dataset Carcinogenome Chemical Perturbation Carcinogenicity Signatures
Description: propyl gallate 11.16 um perturbation at 48 h in HEPG2 (Carcinogenome)
Set type: small molecule perturbation
Association: gene-small molecule perturbation associations by differential expression of gene following small molecule perturbation
Measurement: gene expression by L1000 assay

Increased expression (71):
MAP7 PRKCH KDM5A ABHD4 MTHFD2 SUV39H1 NUCB2 PLSCR3 ABCB6 TARP CD8A TIMP2 SH2D2A GABPB1 CTSW GZMK TRAK2 ERMP1 CIDEB CYP4F3 SLC1A3 ITFG1 AARS1 PCK2 ITK
RNF103 KLRC4-KLRK1 POLG2 GZMA CYP4F11 CST7 DHRS7 TXNRD1 PLXND1 MAGEF1 ELF5 SEC62 FKBP11 TBX21 NQO1 SQSTM1 KIAA0319L UGDH ABCC5 SLC27A2 AKR1C3 IGF2R RAP2A NKG7 PHF20L1
ELAPOR1 PRELID3A TZMP1 ALDH3A1 ABCC2 ATP8A1 YAF2 MED23 CREB3L2 SLC38A6 EIF4EBP1 INSL4 IHH GK GPR18 POLK TRPC4AP WDR11 ACADSB SERP1 CENPC

Decreased expression (56):
- CCNB1 (cyclin B1)
- NUP85 (nucleoporin 85)
- JPT1 (Jupiter microtubule associated homolog 1)
- ISOC1 (isochorismatase domain containing 1)
- STUB1 (STIP1 homology and U-box containing protein 1)
- PSMD10 (proteasome 26S subunit, non-ATPase 10)
- RPS4Y1 (ribosomal protein S4 Y-linked 1)
- MRPS7 (mitochondrial ribosomal protein S7)
- DDX10 (DEAD-box helicase 10)
- CXADR (CXADR cell adhesion molecule)
- KCTD2 (potassium channel tetramerization domain containing 2)
- MT1X (metallothionein 1X)
- SAP30BP (SAP30 binding protein)
- GGA3 (golgi associated, gamma adaptin ear containing, ARF binding protein 3)
- MRPL58 (mitochondrial ribosomal protein L58)
- FDFT1 (farnesyl-diphosphate farnesyltransferase 1)
- LRRC42 (leucine rich repeat containing 42)
- DNAAF5 (dynein axonemal assembly factor 5)
- RARS1 (arginyl-tRNA synthetase 1)
- ADAMTS1 (ADAM metallopeptidase with thrombospondin type 1 motif 1)
- CTNNAL1 (catenin alpha like 1)
- KPNA2 (karyopherin subunit alpha 2)
- HRAS (HRas proto-oncogene, GTPase)
- NME1 (NME/NM23 nucleoside diphosphate kinase 1)
- UBE2O (ubiquitin conjugating enzyme E2 O)
- CFAP298 (cilia and flagella associated protein 298)
- PGAM4 (phosphoglycerate mutase family member 4)
- PAFAH1B2 (platelet activating factor acetylhydrolase 1b catalytic subunit 2)
- LRRC47 (leucine rich repeat containing 47)
- IER3 (immediate early response 3)
- MYL9 (myosin light chain 9)
- PLS1 (plastin 1)
- BABAM1 (BRISC and BRCA1 A complex member 1)
- UBE2E3 (ubiquitin conjugating enzyme E2 E3)
- CNDP2 (carnosine dipeptidase 2)
- IFNGR2 (interferon gamma receptor 2)
- BIRC2 (baculoviral IAP repeat containing 2)
- TMEM164 (transmembrane protein 164)
- CCT8 (chaperonin containing TCP1 subunit 8)
- LLGL2 (LLGL scribble cell polarity complex component 2)
- DHX16 (DEAH-box helicase 16)
- SLC16A5 (solute carrier family 16 member 5)
- ADSL (adenylosuccinate lyase)
- CIAPIN1 (cytokine induced apoptosis inhibitor 1)
- TPM2 (tropomyosin 2)
- NUDC (nuclear distribution C, dynein complex regulator)
- UBR7 (ubiquitin protein ligase E3 component n-recognin 7)
- LAP3 (leucine aminopeptidase 3)
- KLF10 (KLF transcription factor 10)
- SMIM44 (small integral membrane protein 44)
- EIF5AL1 (eukaryotic translation initiation factor 5A like 1)
- CCL20 (C-C motif chemokine ligand 20)
- IFITM3 (interferon induced transmembrane protein 3)
- OLFM4 (olfactomedin 4)
- HNRNPM (heterogeneous nuclear ribonucleoprotein M)
- NOL9 (nucleolar protein 9)
